Gene set: CAY10550
Species: Homo sapiens
Database: Enrichr library Proteomics Drug Atlas 2023
Set type: proteins whose abundance changes after treatment with a compound
Resource: https://www.nature.com/articles/s41587-022-01539-0

Up-regulated or higher (147):
CDC20, CADPS2, ZNF24, KHK, BMP4, UBE2S, CCDC170, GAS2L3, CEP290, TTC38, RARA, SORT1, EPOP, FOXM1, ZG16B, PPME1, DEPDC1, ZNF76, FGFR4, PCLAF, ZNF217, HAUS7, MCFD2, HMCES, UBE2C,
NOLC1, RAD52, RBIS, CCDC85B, FAM110A, SLC11A2, IVNS1ABP, FNIP1, ZNF446, HMGCS1, PBX3, SNX17, FAU, HOXB7, RPLP1, GMNN, H1-3, SLF1, SCARA3, SAPCD2, DYNC2LI1, UBQLN4, KITLG, LSM1, SLC29A2,
POLR3K, CEP55, NET1, MRFAP1, ESRRA, VIM, PRELID3B, PUM2, ATP5F1D, MIER2, EFCAB7, MED12L, CHEK1, FAN1, ZNF124, ODC1, BAIAP2, ZUP1, POLR3H, ARMCX5, NES, SIVA1, PITX1, IFT88, EIF4EBP2,
RAC3, METTL6, FAM199X, MKS1, JPT1, ATP5PF, TYMS, GABPB2, TTK, PAIP2, EPHX4, PRAME, PSRC1, GLUL, FAM193B, SUV39H1, RFWD3, ASAP2, HSF2, HYLS1, NOVA1, C2CD3, CDCA7, AEBP2, PLK1,
FOXP4, SUFU, KPNA2, NKAP, CIAO2B, KLHL15, ZRANB1, DCAF15, YAP1, ASPM, POLR2J, AURKAIP1, UBE3D, AXIN2, RHOBTB3, CDKN3, TPGS1, HMGCR, BFAR, FBXL15, SHPRH, ZBTB4, ZCCHC2, KNSTRN, SP100,
GINS2, FANCL, MOCS2, FBXW9, SYTL3, ENO1, BOLA1, NOL3, UCHL3, THAP1, USP19, HS6ST1, NR1D2, EXO1, LIMK2, CENPE, TTPA, TRAIP, CYB5R2, BUB1, CEP112, OBSL1

Down-regulated or lower (144):
FAM110C SLFN5 SEC61A2 SLC6A9 ENPP5 IGFBP6 MTHFD2L LTBP3 ZBTB44 F2 PABPN1 PPP1R15A NADK PIK3C2B GDF15 ZNF768 SERPINB1 BHLHA15 ABCA13 TNFRSF6B PDE2A COL14A1 SH3BGRL2 FN1 F5
GNAZ TMEM41B MSRB2 SERPINB8 ITPRIP SNX25 NDRG1 ATPAF2 AGPAT4 TPM4 SELENON ZNF268 TACSTD2 SLX4 SERBP1 RNASE4 OTC CASP4 CD55 IQCB1 PCBD1 FHIT MT1F PCDH1 THSD4
KCNK1 BCL9 LAMA3 ALG8 LAMC2 SLC6A8 QSOX1 PLAU ULBP1 KDELR1 DOCK4 FGB TMBIM6 CAPN5 ACSS2 DHRS3 R3HDM4 RAP1GAP2 LYRM1 SEC14L2 ABHD3 SEMG2 FOSL1 PDK1 SLC44A2
ZNF264 IGFBP3 ERRFI1 COL13A1 TINAGL1 PHF21A PFKFB4 CMPK2 ABCD1 NIPSNAP3A ITPKB AKNA LRFN3 SEMA3B ATP7A CYBRD1 CALHM2 ZFP36L1 TMEM263 KLK6 ARL15 JRKL COP1 CALB2 SNX33
DGKH CCDC90B CHMP4C KDM6B OGDHL CNTROB EPB41L1 SERPINE1 FOSL2 RIOK3 RELB ATP9A CD58 ADCY9 EXT1 TNFRSF10B CDCP1 KDM5B ELF3 KLF10 MVB12B PDGFA SYK DUOX1 SEMA4B
SMPD1 TMEM40 PARP9 COBL VTN BRD10 TPM1 PLEKHG4 PLAUR CNTNAP3 NRP1 MINDY2 GPAT3 VGF PLIN2 JUN HAS3 TICAM1 FAM107B
